Set: 24hr bortezomib (part 1 of 2)
Species: Rattus norvegicus
Database: Enrichr library TG GATES 2020
Set type: genes differentially expressed in rat or human cells and tissues after a compound
Resource: https://toxico.nibiohn.go.jp/english/

Genes (4449):
2610008E11Rikl, A1cf, Aadac, Aadat, Aamdc, Aamp, Aarsd1, Aasdhppt, Aatf, Abat, Abca1, Abca2, Abca5, Abca8, Abca8a, Abcb10, Abcb11, Abcb1a, Abcb6, Abcb9, Abcc3, Abcc4, Abcc6, Abcc8, Abcd1,
Abcd3, Abcd4, Abce1, Abcf1, Abcf3, Abhd1, Abhd13, Abhd14a, Abhd14b, Abhd15, Abhd2, Abhd4, Abi1, Abi2, Abi3bp, Abitram, Abl2, Ablim1, Ablim3, Abracl, Abraxas1, Acaa2, Acaca, Acad10, Acad11,
Acadm, Acads, Acadsb, Acat1, Acat2, Dap, Acbd4, Acbd5, Acbd6, Acer2, Acer3, Ackr3, Ackr4, Acly, Acot1, Acot12, Acot13, Acot2, Acot7, Acot9, Acox2, Acp1, Acp5, Acp6, Acsf2,
Acsl1, Acsl3, Acsl4, Acsl5, Acsm1, Acsm3, Acss2, Acss3, Actc1, Actg1, Actl6a, Actn1, Actn2, Actn4, Actr10, Actr1a, Actr2, Actr2-ps1, Actr6, Actr8, Acvr1, Acvr1c, Acvrl1, Acy3, Acyp2,
Adam10, Adam17, Adamts1, Adamts4, Adamts7, Adap2, Adgre1, Adgrf5, Adgrg1, Adgrl1, Adgrv1, Adh1c, Adh4, Adhfe1, Adipor1, Adipor2, Adora1, Adora2a, Adpgk, Adprh, Adprm, Adprs, Adra1b, Adrm1, Adsl,
Adss1, Adtrp, Aebp2, Aen, Afdn, Aff4, Afg1l, Afg2a, Afg2b, Afg3l2, Afm, Afmid, Afp, Agfg1, Agl, Agmat, Agmo, Agps, Agtpbp1, Agtr1a, Agxt, Agxt2, Ahcy, Ahcyl1, Ahsa1,
AI837181, Aif1, Aifm2, Aig1, Aimp1, Aimp2, Ajuba, Ak1, Ak4, Ak6, Akap17a, Akap5, Akap8, Akirin1, Akirin2, Akr1a1, Akr1b15, Akr1c1, Akr1c12, Akr1c14, Akr1c3, Akr1c3l1, Akr1c8, Akr1d1, Akr7a3,
AKR7A5, Akt1s1, Aktip, Alad, Alas2, Albfm1, Aldh16a1, Aldh1a1, Aldh1a3, Aldh1b1, Aldh1l2, Aldh2, Aldh3a2, Aldh3b1, Aldh4a1, Aldh5a1, Aldh6a1, Aldh7a1, Aldh9a1, Aldoa, Aldob, Alg1, Alg10, Alg12, Alg8,
Alg9, Alkbh1, Alkbh2, Aloxe3, Alpl, Alyref, Amacr, Ambp, Amdhd2, Amh, Amn1, Ampd3, Amt, Amy1, Amz2, Anapc1, Anapc15, Anapc2, Anapc4, Anapc7, Ang, Angel2, Angptl2, Angptl3, Angptl4,
Angptl6, Ankfy1, Ankh, Ankrd10, Ankrd12, Ankrd37, Ankrd42, Ankrd50, Ankrd9, Anks4b, Ano7, Ano9, Anp32a, Anp32b, Anp32e, Antkmt, Anxa1, Anxa11, Anxa2, Anxa3, Anxa4, Anxa5, Anxa7, Aoc1, Ap1g1,
Ap1s1, Ap1s2, Ap2m1, Ap2s1, Ap3d1, Ap3m1, Ap3s2, Apaf1, Apbb2, Apbb3, Apex1, Aph1a, Api5, Apln, Aplp2, Apmap, Apoa2, Apoa4, Apoc2, Apoc3, Apoc4, Apol7a, Apom, Apon, Apool,
App, Appbp2, Appl1, Aprt, Aptx, Aqp11, Aqp7, Aqp9, Arap2, Arf1, Arf3, Arf4, Arfgap2, Arfgap3, Arfgef2, Arfip1, Arfrp1, Arhgap1, Arhgap17, Arhgap18, Arhgap21, Arhgap4, Arhgap42, Arhgdia, Arhgef15,
Arhgef19, Arhgef28, Arhgef3, Arhgef37, Arid3b, Arid5b, Arih1, Arih2, Arl1, Arl14ep, Arl2, Arl2bp, Arl4a, Arl6, Arl6ip1, Arl6ip4, Arl6ip5, Arl8a, Armc10, Armc9, Armcx1, Armcx3, Arpc1b, Arpc2, Arpc3,
Arpc4, Arpc5, Arpc5l, Arpin, Arpp19, Arrdc1, Arrdc4, Arsa, Arsb, Art3, As3mt, Asah1, Ascc2, Ascl2, Asf1a, Asf1b, Asgr1, Asgr2, Ash2l, Asl, Asmtl, Asns, Aspa, Aspdh, Aspg,
Asph, Asrgl1, Ass1, Asxl1, Atad3a, Atf3, Atf5, Atf7ip, Atg101, Atg2a, Atg9a, Atl1, Atl3, Atoh8, Atosa, Atosb, Atox1, Atp11c, Atp13a1, Atp13a2, Atp1a1, Atp1b3, Atp23, Atp2a2, Atp2a3,
Atp2b2, Atp2c1, Atp5f1c, Atp5f1e, Atp5if1, Atp6ap1, Atp6ap1l, Atp6ap2, Atp6v0b, Atp6v0d1, Atp6v0e1, Atp6v1a, Atp6v1b2, Atp6v1c1, Atp6v1d, Atp6v1e1, Atp6v1f, Atp6v1g1, Atp6v1h, Atp8a1, Atp8b2, Atpaf1, Atpsckmt, Atr, Atrn,
Atrx, Atxn10, Atxn1l, Atxn2, Atxn7l1, Aup1, Aurkaip1, Aven, Avl9, Avpi1, Avpr1a, Awat1, Axin2, Axl, Azgp1, Azin2, B3galnt1, B4galnt1, B4galt5, Baat, Babam1, Babam2, Bag1, Bag2, Bag3,
Bag6, Bahd1, Baiap2, Baiap2l1, Banf1, Bank1, Bap1, Basp1, Baz1a, Bbox1, Bbs12, Bbs2, Bbs5, Bbs7, Bcap31, Bcar3, Bckdha, Bcl10, Bcl11a, Bcl11b, Bcl2l1, Bcl3, Bcl6b, Bclaf3, Bdh1,
Bet1l, Bex3, Bfar, Bgn, Bhmt2, Bin1, Bin3, Birc2, Birc7, Bkgd, Blm, Bloc1s2, Bloc1s6, Blzf1, Bmal1, Bmal2, Bmf, Bmp2k, Bmp4, Bmp6, Bmp8a, Bmyc, Bnip2, Bnip3, Bnip3l,
Bola2, Bola3, Bop1, Borcs7, Borcs8, Bpgm, Bphl, Brd9, Brix1, Bsg, Bst2, Btbd1, Btbd2, Btbd9, Btc, Btg2, Btg3, Btrc, Bud23, Bud31, Bzw1, C10h16orf90, C10h5orf15, C11h21orf91, C12h12orf43,
C17h5orf24, C18h18orf54, C18h5orf63, C19h19orf53, C1h11orf24, C1h11orf58, C1h19orf12, C1h19orf33, C1h19orf48, C1qa, C1qb, C1qc, C1qtnf5, C2cd2l, C2cd5, C2h4orf46, C3h9orf78, C5h1orf210, C5l1, C7h22orf23, C7h8orf33, C8a, C8b, C8g, C8h11orf52,
C8h11orf65, C9h2orf69, Ca11, Ca14, Ca3, Ca5a, Ca7, Cab39, Cab39l, Cacna1d, Cacna1f, Cacul1, Cacybp, Calcb, Calcrl, Cald1, Calhm2, Calm3, Calr, Calu, Camk2n1, Camkk2, Camlg, Camsap2, Cand1,
Cant1, Canx, Cap1, Capn2, Capn5, Capns1, Caprin1, Caprin2, Capza1, Capzb, Card10, Card19, Carf, Carhsp1, Cars2, Casp12, Casp3, Casp7, Casp8, Cast, Cavin2, Cavin3, Cblb, Cbll1, CBM2,
Cbx1, Cc2d1a, Cc2d1b, Ccdc137, Ccdc181, Ccdc25, Ccdc3, Ccdc34, Ccdc43, Ccdc47, Ccdc6, Ccdc66, Ccdc68, Ccdc80, Ccdc86, Ccdc90b, Ccdc92, Ccdc93, Ccdc97, Ccdc9b, Cchcr1, Ccl24, Ccl26, CCL27A, Ccl5,
Ccn2, Ccn3, Ccnc, Ccnd1, Ccnd2, Ccne1, Ccne2, Ccnf, Ccng1, Ccng2, Ccnk, Ccno, Ccnt2, Ccnyl1, Ccr1, Cct2, Cct3, Cct4, Cct5, Cct6a, Cct7, Cct8, Cd164, Cd1d1, Cd200r1,
Cd200r1l, Cd22, Cd24, Cd248, Cd276, Cd2bp2, Cd320, Cd37, Cd44, Cd47, Cd55, Cd59b, Cd5l, Cd63, Cd68, Cd69, Cd9, Cd99, Cd99l2, Cdadc1, Cdc123, Cdc16, Cdc23, Cdc25b, Cdc27,
Cdc34, Cdc37, Cdc42, Cdc42ep2, Cdc42ep3, Cdc42ep5, Cdc42se1, Cdc45, Cdc73, Cdca2, Cdh13, Cdh17, Cdip1, Cdipt, Cdk10, Cdk12, Cdk14, Cdk17, Cdk20, Cdk2ap2, Cdk5rap2, Cdk7, Cdkl2, Cdo1, Cdr2,
Cdt1, Cdv3, Cdyl, Cdyl2, Ceacam1, Cebpd, Cebpz, Cela1, Cemip, Cenpi, Cenpk, Cenpm, Cenpq, Cenpv, Cep104, Cep15, Cep164, Cep170b, Cep19, Cep290, Cep70, Cep76, Cers2, Cers5, Ces1c,
Ces1d, Ces1e, Cetn2, Cetn4, Cfap126, Cfap20, Cfap298, Cfap36, Cfd, Cfdp1, Cfhr1, Cfhr4, Cfl2, Cgnl1, Cgref1, Ch25h, Chac2, Chaf1a, Champ1, Chchd10, Chchd5, Chchd6, Chchd7, Chd1, Chd1l,
Chd4, Chd9, Chek1, Cherp, Chi3l1, Chic1, Chic2, Chka, Ckb, Chmp1a, Chmp1b, Chmp2a, Chmp4c, Chordc1, Chpf, Chpf2, Chpt1, Chrac1, Chrm1, Chrnb1, Chsy1, Churc1, Ciao1, Ciao2b, Cib1,
Cidea, Cideb, Cimap1b, Cinp, Cirbp, Cisd2, Ciz1, Cklf, Cks2, Clasp1, Clcf1, Clcn3, Clcn5, Cldn10, Cldn4, Cldnd1, Clec10a, Clec14a, Clec1b, Clec2d2l2, Clec4a3, Clec4f, Clic1, Clip2, Clmp,
Clock, Clptm1l, Clpx, Cltb, Cltc, Clu, Clybl, Cmas, Cmbl, Cmss1, Cmtm6, Cmya5, Cndp1, Cnih4, Cnksr3, Cnn3, Cnnm3, Cnot11, Cnot6l, Cnot9, Cnpl, Cnppd1, Cntn6, Coa3, Coa5,
Coa7, Cog2, Cog7, Col12a1, Col13a1, Col14a1, Col16a1, Col18a1, Col1a1, Col1a2, Col3a1, Col4a1, Col4a3, Col5a1, Col6a1, Col6a2, Colec11, Commd1, Commd2, Commd4, Comp, Comtd1, Copa, Copb2, Cope,
Copg1, Cops2, Cops3, Cops4, Cops5, Cops6, Copz2, Coq10a, Coq10b, Coq4, Coq5, Coq7, Coq8a, Coq8b, Coro7, Cox17, Cox19, COX20B, Cox7b, Cpa3, Cpb1, Cpb2, Cpn1, Cpped1, Cpq,
Cpsf2, Cpsf3, Cpsf6, Cpsf7, Cpt1a, Cr1l, Crat, Creb3, Crebl2, Crebrf, Crebzf, Creld1, Creld2, Crem, Crip2, Crot, Cry1, Cry2, Crybg2, Crybg3, Crym, Cryz, Cryzl1, Csad, Csf1,
Csf1r, Csgalnact2, Csnk1a1, Csnk1d, Csnk2a2, Csrnp1, Csrp1, Cstb, Cstf2, Cstf3, Cstpp1, Ctc1, Ctdp1, Ctdsp1, Ctdsp2, Ctf1, Cth, Ctnna1, Ctnna3, Ctnnal1, Ctnnbl1, Ctps1, Ctps2, Ctr9, Ctsb-ps,
Ctsc, Ctsd, Ctse, Ctsf, Ctsh, Ctsl, Ctss, Cttn, Cttnbp2nl, Ctu2, Cul1, Cul5, Cutal, Cutc, Cwc15, Cwc22, Cwc27, Cxadr, Cxcl1, Cxcl12, Cxcl13, Cxcl14, Cxcl16, Cxcl2, Cxcl3,
Cxxc1, Cxxc5, Cyb561, Cyb561d2, Cyb5a, Cyb5b, Cyfip2, Cygb, Cyld, Cym, Cyp17a1, Cyp1a2, Cyp1b1, Cyp26a1, Cyp26b1, Cyp27a1, Cyp2a1, Cyp2a2, Cyp2b3, Cyp2c13, Cyp2c23, Cyp2c6, Cyp2d2, Cyp2d3, Cyp2d4,
Cyp2e1, Cyp2j3, Cyp2j4, Cyp2t1, Cyp2u1, Cyp39a1, Cyp3a18, Cyp3a2, Cyp3a23-3a1, Cyp4f1, Cyp4f17, Cyp4f4, Cyp4f6, Cyp4v3, Cyp51, Cyp7a1, Cyp8b1, Cyria, Cystm1, Cyth1, Cytip, D2hgdh, Dab1, Dab2ip, Dap3,
Dapk3, Dazap1, Dazap2, Dbi, Dbnl, Dbp, Dbt, Dcaf11, Dcaf15, Dcaf8, Dcakd, Dcc, Dclre1a, Dcn, Dcph1, Dcps, Dctn2, Dctn4, Dctn5, Dctn6, Dctpp1, Dcun1d5, Dcxr, Ddb1, Ddb2,
Ddc, Ddias, Ddr1, Ddt, Ddx1, Ddx10, Ddx18, Ddx19b, Ddx21, Ddx25, Ddx27, Ddx28, Ddx39a, Ddx46, Ddx49, Ddx52, Ddx54, Ddx56, Ddx59, Ddx6, Ddx60, Decr2, Def8, Defa5, Dele1,
DENN2B, Dennd2a, Dennd5a, Depdc1b, Depdc5, Deptor, Desi1, Dgat1, Dgcr6, Dgcr8, Dgkz, Dhcr7, Dhdds, Dhfr, Dhodh, Dhps, Dhrs3, Dhrs4, Dhrs7b, Dhrs9, Dhtkd1, Dhx16, Dhx30, Dhx32, Dhx36,
Dhx40, Dhx58, Dhx8, Dhx9, Diablo, Dicer1, Dimt1, Dio1, Dipk1a, Dipk2a, Disp1, Dixdc1, Dlg5, Dlgap1, Dlst, Dmac2, Dmac2l, Dmap1, Dmgdh, Dmpk, Dmtn, Dnaaf5, Dnaaf9, Dnah17, Dnaja1,
Dnaja2, Dnajb11, Dnajb2, Dnajb4, Dnajc11, Dnajc12, Dnajc15, Dnajc17, Dnajc18, Dnajc2, Dnajc9, Dnase1l3, Dnase2b, Dnlz, Dnm1l, Dnmt3b, Dnpep, Dnph1, Dnttip1, Dock10, Dock9, Dohh, Dop1b, Dot1l, Dpcd,
Dpep1, Dph3, Dpm1, Dpm2, Dpp6, Dpp8, Dpt, Dpy19l3, Dpy19l4, Dpyd, Dpys, Drap1, Drg2, Drgx, Dsc2, Dscc1, Dsg2, Dsn1, Dspp, Dstl1, Dtl, Dtwd1, Dtx3l, Dtymk, Dus1l,
Dusp1, Dusp18, Dusp5, Dut, Dym, Dync1h1, Dync1i1, Dync1i2, Dync2i1, Dynll2, DYNLT1A, Dynlt2b, Dyrk2, E2f1, E2f4, E2f6, Eaf1, Eapp, Ebna1bp2, Echdc1, Echdc2, Echdc3, Eci2, Eci3, Ecpas,
Ecrg4, Ecscr, Ecsit, Ect2, Edc3, Edc4, Edem1, Edn1, Ednrb, Eef1akmt1, Eef1akmt2, Eef1b2, Eef1d, Eef1e1, Eef1g, Eef2k, Eeig1, Efcab7, Efemp2, Efl1, Efr3a, Egln3, Ehbp1, Ehd3, Ehd4,
Ehf, Lbp, Ehhadh, Ei24, Eif1a, Eif1ad, Eif1ax, Eif2a, Eif2b2, Eif2b3, Eif2b5, Eif2d, Eif2s1, Eif2s2, Eif2s3, Eif2s3y, Eif3a, Eif3b, Eif3c, Eif3d, Eif3f, Eif3g, Eif3i, EIF3J1, Eif3k, Eif3l,
Eif3m, Eif4a3, Eif4e2, Eif4ebp1, Eif4ebp3, Eif4g1, Eif4g3, Eif4h, Eif5a, Eif6, Elac2, Eloc, Elof1, Elovl2, Elovl5, Elovl6, Elp1, Elp2, Elp6, Emc1, Emc10, Emc6, Emc7, Emc8, Emc9,
Emcn, Emg1, Emid1, Eml2, Emp1, Emsy, Enc1, Enpp1, Enpp2, Enpp3, Enpp5, Ensa, Entpd2, Entpd5, Epb41, Epb41l1, Epcam, Epdr1, Epg5, Epha2, Epha4, Ephx2, Epm2aip1, Epn2, Eppk1,
Eps15, Eps8l2, Erap1, Erbin, Ercc1, Ercc3, Ercc5, Erg, Ergic1, Erh, Eri2, Erlec1, Ermard, Ermp1, Erp29, Erp44, Esam, Esco2, Esd, Esf1, Esm1, Espl1, Esr1, Esrrg, Etf1,
Etfb, Etfdh, Ethe1, Etnk2, Ets2, Eva1b, Evi5, Exo1, Exo5, Exoc1, Exoc2, Exoc3, Exoc3l2, Exoc6b, Exosc1, Exosc10, Exosc4, Exosc7, Exosc8, Ext1, Extl1, Ezh2, Ezr, F11r, F12,
F3, F9, Faap20, Fabp1, Fabp12, Fabp2, Fabp3, Fabp4, Fabp7, Fads1, Fads2, Fads3, Faf1, Faf2, Fah, Fahd2a, Fam110a, Fam110c, Fam114a1, Fam120b, Fam124a, Fam135a, Fam13a, Fam149a, FAM149B,
Fam174c, Fam204a, Fam20b, Fam216a, Fam220a, Fam227a, Fam32a, Fam3a, Fam3c, Fam43a, Fam76a, Fam8a1, Fam91a1, Fam98a, Fan1, Fancb, Fancd2, Farp2, Fars2, Fasn, Fastkd2, Fat1, Fblim1, Fbln1, Fbln5,
Fbp1, Fbxl20, Fbxl5, Fbxl8, Fbxo22, Fbxo30, Fbxo4, Fbxo8, Fbxw17, Fbxw8, Fbxw9, Fcer1g, Fcf1, Fcgbp, Fcgr1a, Fchsd2, Fcmr, Fcna, Fdft1, Fdps, Fdx2, Fdxr, Fem1b, Fem1c, Fer,
Fetub, Fga, Fgf1, Fgfr1op2, Fgfr3, Fggy, Fgl2, Fhip1b, Fhit, Fhl1, Fhl2, Fibp, Fip1l1, Fitm2, Fkbp1a, Fkbp2, Fkbp3, Fkbp4, Fkbp5, Fkrp, Flad1, Flii, Flot2, Flvcr2, Flywch1,
Fmc1, Fmo1, Fmo5, Fn3k, Fndc4, Fnta, Fntb, Fosl1, Foxh1, Foxk2, Foxm1, Foxn3, Foxo1, Foxo3, Frat2, Frk, Frmd6, Frmpd4, Frs3, Fsaf1, Fsd1l, Fstl1, Fstl3, Ftcd, Fto,
Ftsj3, Fubp1, Fubp3, Fundc1, Fundc2, Furin, Fxn, Fxr1, Fxr2, Fxyd1, Fxyd2, Fxyd5, Fxyd7, Fyb1, Fzd1, Fzd4, Fzr1, G0s2, G6pc2, Gaa, Gabarapl1, Gabbr1, Gadd45b, Gadd45g, Gadd45gip1,
Gak, Galk1, Galm, Galnt11, Gamt, Ganc, Gar1, Gars1, Gart, Gas2, Gas5, Gas6, Gatb, Gatd3a, Gatm, Gba1, Gbe1, Gbp7, Gca, Gcc2, Gcdh, Gcgr, Gchfr, Gck, Gckr,
Gclm, Gcnt2, Gcnt3, Gde1, Gdf10, Gdf11, Gdi1, Gemin2, Gemin4, Gemin8, Get1, Get4, Gfpt2, Gfra3, Gfus, Gga1, Gga2, Ggcx, Ggps1, Ghitm, Ghrl, Gid4, Ginm1, Gins1, Gins4,
Gipc1, Gipc2, Gjb1, Gjb2, Gjd3, Gla, Glcci1, Gldc, Gle1, Glmp, Glod4, Glod5, Glrx, Glrx2, Glrx3, Gls2, Gls, Glud1, Glyat, Glyctk, GM10698, GM1153, GM11808, GM13377, GM15772, GM20498,
GM50478, GM6851, GM7935, Gmfb, Gmnn, Gmppb, Gmps, Gna11, Gna14, Gnai3, Gnb1, Gng10, Gng12, Gnl2, Gnl3l, Gnmt, Golga2, Golga5, Golga7, Golm1, Golm2, Golt1b, Gorab, Gosr1, Gosr2,
Gpalpp1, Gpank1, Gpatch11, Gpatch2, Gpatch4, Gphn, Gpkow, Gpld1, Gpn2, Gpnmb, Gpr107, Gpr108, Gpr137, Gpr137b, Gpr146, Gpr155, Gpr180, Gpr37, Gpr68, Gprasp1, Gprasp2, Gprasp3, Gprc5a, Gprc5c, Gps1,
Gps2, Gpt, Gpt2, Gpx1, Gpx2, Grb10, Grb2, Grb7, Greb1l, Grhl1, Grhpr, Gria3, Grin2c, Gripap1, Grk5, Grk6, Grwd1, Gsdmd, Gse1, Gsn, Gsr, Gss, Gstcd, Gstm1, Gsta3, Gstm2, Gsta4,
Gstm7, Gstp1, Gstp3, Gstt1, Gstt2, Gstt3, Gstz1, Gtf2b, Gtf2f1, Gtf2h1, Gtf3c3, Gtpbp4, Gucy1a1, Gucy1b1, Gucy1b2, Gucy2c, Gulo, Gusb, Gyg1, Gys2, Gzma, Gzmm, H19, H3c1, H6pd,
Haao, Hacd1, Hacd2, Hace1, Hacl1, Hagh, Hamp, Hao1, Hao2, Hars1, Hat1, Haus4, Haus6, Haus7, Haus8, Havcr1, Hccs, Hcfc1r1, Hcfc2, Hdac1, Hdac11, Hdac3, Hddc2, Hdgf, Hdgfl3,
Hdhd2, Heatr1, Heatr3, Heatr4, Heatr5a, Heatr6, Hebp1, Hebp2, Heca, Hectd2, Hectd4, Hecw2, Helz2, Hemk1, Herc3, Herc4, Hes6, Hfe, Hgd, Hgfac, Hgh1, Hgs, Hgsnat, Hhipl1, Hibadh,
Hibch, Hif1a, Hikeshi, Hirip3, Hivep1, Hivep2, Hlcs, Hltf, Hmbs, HMGB1-PS7, Hmgcr, Hmgcs1, Hmgcs2, Hmgn2, Hmgn3, Hmmr, Hmox1, Hnrnpa1, Hnrnpa2b1, Hnrnpa3, Hnrnpd, Hnrnpdl, Hnrnpf, Hnrnpu, Hoga1,
Homer2, Homer3, Hook1, Hpcal1, Hpf1, Hpgds, Hpn, Hprt1, Hps1, Hrk, Hscb, Hsd11b2, Hsd17b10, Hsd17b11, Hsd17b12, Hsd17b13, Hsd17b2, Hsd17b6, Hsd17b7, Hsd3b7, Hsdl2, Hsf1, Hsf2, Hsp90ab1, Hsp90ab1-ps23,
Hsp90b1, Hspa14, Hspa4, Hspa4l, Hspa5, Hspb1, Hspb8, Hspbap1, Hspbp1, Hspd1, Hsph1, Htatip2, Htr1b, Htra3, Huwe1, Hyal2, Hyal3, Hycc2, Hyi, Hykk, Hypk, Iah1, Iars1, Ica1, Icam2,
Icoslg, Id1, Id3, Id4, Ide, Idh1, Idh2, Ier2, Ier3, Ier5, Ifgga2l1, IFI211, Ifi27l2a, Ifih1, Ifit1, Ifit2, Ifnar1, Ifngr2, Ifrd1, Ift122, Ift25, Ift27, Ift43, Ift46, Ift54,
Ift57, Ift74, Ift88, Iftap, Igbp1, IGF1SL2, Igf2bp3, Igf2r, Igfals, Igfbp2, Igfbp3, Igfbp4, Igfbp5, Igfbp6, Igfbp7, IGHM, Iglc1, Igll2, Igsf10, Igsf11, Igsf23, Igsf8, Ikbip, Ikbkb, Il10rb,
Il11ra1, Il13ra2, Il1r2, Il1rap, Il1rl1, Il2rb, Il5ra, Il7, Il7r, Ildr2, Ilf2, Ilk, Immp2l, Immt, Impact, INF2Q, Ing2, Inhba, Inhbb, Inhbc, Inhbe, Inmt, Ino80b, Ino80c, Inpp1,
Inpp5k, Inppl1, Insig2, Ints1, Ints10, Ints14, Ints2, Ints6, Ints6l, Ipmk, Ipo11, Ipo13, Ipo4, Ipo5, Ipo7, Iqgap2, Irak1, Irak1bp1, Irak3, Irf1, Irf9, IRGM1, Irgm2, Irs3, Isg20,
Islr, Isoc1, Isoc2a, Isoc2b, Isy1, Isyna1, Itga5, Itga6, Itga7, Itgav, Itgax, Itgb1, Itgb1bp1, Itgb1bp2, Itgb3, Itgb3bp, Itih1, Itih4, Itm2b, Itm2c, Itpkc, Itpr2, Ivd, Iws1, Iyd,
Jak2, Jak3, Jam2, Jam3, Jcad, Jchain, Jmjd6, Jmjd8, Josd1, Josd2, Jpt1, Jpt2, Jun, Junb, Kank1, Kansl2, Kars1, Kat14, Kat2b, Kat5, Kat6a, Kat7, Katna1, Katnb1, Kcmf1,
Kcnc3, Kcnj8, Kcnn4, Kcns1, Kctd10, Kctd3, Kctd6, Kdm1a, Kdm2a, Kdm5a, Kdm5c, Kdr, Keap1, Khdrbs1, Khk, Khnyn, Kiaa0040, Kiaa0319l, Kiaa1191, Kiaa1671, Kif12, Kif21a, Kif26b, Kif3a, Kif3b,
Kif3c, Kif5b, Kifap3, Kifc1, Kifc2, Kifc3, Klc1, Klc2, Klc4, Klf11, Klf12, Klf15, Klf2, Klf4, Klf5, Klf6, Klhdc2, Klhdc8a, Klhl22, Klhl24, Klhl7, Klk1b3, Klkb1, Klrg1, Kmo,
Kmt2c, Kmt2e, Kmt5a, Kng2, Knstrn, Kntc1, Kpna1, Kpna4, Krabd3, Kras, Krcc1, Krt18, Krt87, Krtcap2, Ktn1, Kyat1, Kyat3, Kynu, L3hypdh, L3mbtl2, Lama2, Lama3, Lama5, Lamc1, Lamc2,
Lamp1, Lamtor3, Lamtor5, Lancl1, Lap3, Laptm4a, Lasp1, Lat, Lats2, Lbhd2, Lcat, Lcmt1, Lcn2, Ldhd, Ldlrad3, Lect2, Lepr, Leprotl1, Letm2, Lgals3, Lgals8, Lgals9, Lgalsl, Lgmn, Lgr4,
Lgsn, Lhfpl1, Lhfpl2, Lhpp, Lhx2, Lias, Lima1, Limk2, Lims1, Lims2, Lin37, Lin7a, Lin7c, Lin9, Lipa, Lipc, Lipe, Llgl2, Llph, Lman2l, Lmcd1, Lmna, Lmo7, Lmtk2, Lnpk,
Lnx2, LOC100366216, LOC100909491, LOC100909729, LOC100909912, LOC100909928, LOC100910286, LOC100910424, LOC100910545, LOC100910558, LOC100910973, LOC100911030, LOC100911038, LOC100911221, LOC100911506, LOC100911534, LOC100911627, LOC100912002, LOC100912031, LOC100912041, LOC100912167, LOC100912449, LOC100912602, LOC102546572, LOC102546766,
LOC102547242, LOC102548267, LOC102550246, LOC102550606, LOC102552343, LOC102552369, LOC102553824, LOC102554026, LOC102554049, LOC102554481, LOC102554630, LOC102554796, LOC102555690, LOC102555913, LOC102557354, LOC102557498, LOC120093628, LOC134484068, LOC500013, LOC501038, LOC684841, Lonp2, Loxl1, Loxl2, Lpar6,
Lpcat3, Lpgat1, Lpin1, Lpin3, Lpl, Lpxn, Lrat, Lrba, Lrg1, Lrig1, Lrp1, Lrp10, Lrp2, Lrp3, Lrp5, Lrp8, Lrrc28, Lrrc45, Lrrc47, Lrrc59, Lrrc71, Lrrfip1, Lrrfip2, Lrsam1, Lsg1,
Lsm1, Lsm11, Lsm14a, Lsm4, Lsm7, Lsm8, Lsr, Lss, Ltbp3, Ltn1, Lto1, Ltv1, Luc7l1, Lurap1l, Ly6i, Ly86, Ly96, Lynx1, Lypla1, Lyrm2, Lysmd2, Lysmd4, Lyst, Lztfl1, Lztr1,
Lzts3, Mab21l2, Macf1, Maco1, Macrod1, Macrod2, Mad1l1, Mad2l1, Mad2l1bp, Maf1, Mafb, Maff, Mafg, Mafk, Maged1, Maged2, Magix, Magohb, Mak16, Mal2, Malsu1, Mamdc2, Man1a1, Man1a2, Man2a1,
Man2a2, Man2b1, Man2c1, Manba, Manea, Maob, Map1b, Map2k1, Map2k2, Map3k6, Map3k8, Map4k4, Map4k5, Map6, Map7, Map7d2, Mapk1, Mapk8, Mapkapk3, Mapre1, Mapre2, Mapre3, Marcks, Mark2, Masp2,
Mast2, Mat1a, Mat2a, Mavs, Mbd1, Mbd2, Mbl1, Mboat1, Mbtd1, Mccc1, Mccc2, Mcee, Mcfd2, MCHM2, Mcl1, Mcm3, Mcm3ap, Mcm4, Mcm5, Mcm6, Mcm7, Mcpt1, Mcpt4, Mcrip2, Mcrs1,
Mcts2, Mcu, Mcub, Mcur1, Mdfic, Mdh1, Mdm2, Mdn1, Mdp1, Me1, Me2, Mecom, Mecr, Med10, Med11, Med13, Med15, Med21, Med27, Med29, Med31, Med6, Med7, Med9, Mef2d
